CPC002 VCAP 24H-aminopurvalanol a-10.0
Homo sapiens, Enrichr library LINCS L1000 Chem Pert

Set type: genes differentially expressed after treatment with a drug or compound
Resource: https://clue.io/

Up-regulated or higher (117):
ABCA1, ACTB, ADCK2, ADCYAP1, AGL, AKAP13, ALG12, ALOX5AP, ANKRD12, AOX1, AP2B1, AP3S2, APOE, ARHGEF17, ASF1B, ASPN, ATN1, ATP2B1, ATP2B3, BABAM2, BBS7, BMP1, BMP3, C2, C2orf72,
CACNB2, CACTIN, CALD1, CALHM2, CARTPT, CASKIN2, CASP6, CAV2, CCDC92, CCNA2, CD81, CDC14A, CDKN2D, CEACAM1, CFH, CFLAR, CLASP2, CLN3, CNTNAP2, COQ8A, CRB1, CREB1, CRYZ, CST8, DCAF11,
DENND2D, DLAT, DNAJC6, DPM3, EIF1AX, ELP4, EP300, ERG, FERMT2, FFAR2, FKBP1A, FLNA, FRS2, GADD45A, GGCX, GUF1, HECA, HESX1, HEXA, HSPH1, INF2, ING1, INO80B, ITGB6, JPT2,
KLHL22, LAMP5, LMO4, MELK, MRPL12, MTCL1, NOL3, NR0B1, NR0B2, NRF1, NRSN2, NRTN, NUBP2, NUDT2, OSBPL7, P2RY2, PHGDH, PHKB, PKP3, PLXNA1, PPP1R14B, PRKAR1A, PTGDR, RASGRF1, RGS5,
RPL18, SIKE1, SOX11, SPACA9, SPICE1, SPINK2, SYNE2, TAF1D, TAX1BP1, TCP11L1, WASHC3, ZNF821, ZNF83, ZNF862, ZRSR2, ZSCAN12, ZZEF1

Down-regulated or lower (149):
ABHD4, ACOT13, ACTR5, ADGRB1, ADRB2, AGPAT5, ALOX12, ANKRD36BP2, APAF1, APEH, ARHGAP26, ARHGAP28, ARHGEF40, ASB1, ASNS, ATG2B, ATP5F1C, ATP5MJ, ATP6V0A1, ATP6V0A4, ATP6V1D, B4GALT4, BAD, BAHD1, BATF,
BCKDHB, BLMH, BTN3A1, BZW1, C2CD2, CA12, CACNA2D1, CAPNS1, CASP1, CD320, CD47, CD84, CD86, CDC23, CDC27, CDH18, CDK2, CDKL5, CEP97, CGRRF1, CHAF1B, CHMP2B, CIAO3, CLDN9, CNIH1,
COASY, COL4A6, COL5A1, CRYBB1, CSRNP2, CUL9, CYP2W1, DAXX, DEGS1, DENND6B, DLX4, DMC1, DNAJC4, DNAJC9, DNPH1, DPP6, DYRK1B, EGFR, ELMO1, EP400, EPS8L2, EXOSC2, FAM215A, FBN1, FCAR,
FLJ11292, FRAT1, FRS3, FUBP1, FUT2, FXYD3, GABRG2, GFI1B, GK, GMFB, GMIP, GNAS, GPATCH3, GPER1, GPR25, GPX7, GRK3, GRN, GSTA1, GTF2A1, GTPBP4, GUCY1A2, H2AZ2, HLA-DQB1, HMGCS1,
HROB, IKBKE, IL16, IL27RA, INAVA, IPO9, ITGB5, ITPR1, KAT8, KATNA1, KCNF1, KIFBP, KXD1, LPGAT1, MBNL2, MSH6, MYL9, NAXD, NOLC1, NPHS2, NUP133, ODR4, OXCT1, P4HA2, PRDM16,
PRKACA, PSME2, PSMG1, PTPN21, RFC2, RFX5, RITA1, RPN1, RRP8, SMNDC1, STAT5B, STK25, TARBP1, TENT4A, TENT5A, TFDP1, THAP11, TIMM17B, TMEM258, TNFRSF25, TNIP1, TRAM2, UBE3B, ZC2HC1C
